# Rivastigmine

Organism: Homo sapiens
Source: Enrichr library Proteomics Drug Atlas 2023
Set type: proteins whose abundance changes after treatment with a compound
Resource: https://www.nature.com/articles/s41587-022-01539-0

Up-regulated or higher (146):
GPN2, WEE1, PROSER3, RASSF7, OGG1, TMEM64, CAB39L, HSPA14, ATXN1L, TMEM160, SEL1L3, CMC4, FANCF, FCHSD2, ABCA12, ARHGAP28, PTMA, ENTPD7, TADA2B, BET1, CEMIP, ARSK, LRFN3, RBX1, IGFBP6,
OTX1, ENTPD2, MIGA2, MANEAL, CHST7, BRMS1, MORC4, BCOR, SPRTN, KIAA1191, ZNF749, OGFOD2, C1D, LRP6, RPL14, ZNF121, MCF2L, DCTN4, RNF17, PRUNE2, UHMK1, FASTK, PLEKHH2, ASB3, ZFYVE9,
E2F8, UBN2, TCEA2, MTSS2, SPTA1, BBS9, KSR2, ZNF672, TMEM175, UBIAD1, ARHGAP44, TYRO3, PTPRJ, DNM1, MRPS18C, THAP1, RNPEPL1, MPZL2, REV3L, LRP12, ZDHHC12, B2M, SLC6A8, NPHP3, MITD1,
HMBOX1, BMP4, RNF135, TEX15, AMMECR1L, COL17A1, NKD2, RPS19BP1, ADGRV1, CLSPN, ZNF691, ALG5, PREX1, KHDRBS1, ZNF865, TFR2, ERCC6L2, CASKIN1, ICMT, PCLO, SLC20A2, CFAP57, ZNF646, SLC3A2, H3C1,
PLEKHG4, ZIC2, MAGEA2, RAP1GAP2, DENND3, IQCE, BORA, ZNF689, ABCC9, CGNL1, GPATCH2L, DNAH5, REEP1, IFIT1, ITGB3BP, MYPOP, NAF1, RBMXL3, NEIL1, SLC39A8, EREG, NDUFAF6, MSX1, TTC3, KMT2B,
CCDC112, ALS2CL, IRF2, NEIL3, MAP3K11, LZTS1, RPL30, DOCK3, SBNO2, TSPAN31, NADK, EVA1C, ZNF317, PRELID1, TTLL4, PUM2, F3, TNKS2, SLC25A29, METTL4, ZNF124

Down-regulated or lower (147):
- LYRM1 (LYR motif containing 1)
- ARL5A (ARF like GTPase 5A)
- SUCO (SUN domain containing ossification factor)
- ADIRF (adipogenesis regulatory factor)
- PFDN5 (prefoldin subunit 5)
- MED31 (mediator complex subunit 31)
- MYO9A (myosin IXA)
- RHOD (ras homolog family member D)
- CIB1 (calcium and integrin binding 1)
- PFKFB1 (6-phosphofructo-2-kinase/fructose-2,6-biphosphatase 1)
- GSTT2 (glutathione S-transferase theta 2 (gene/pseudogene))
- TSKU (tsukushi, small leucine rich proteoglycan)
- TM7SF3 (transmembrane 7 superfamily member 3)
- TNFRSF10B (TNF receptor superfamily member 10b)
- TMC6 (transmembrane channel like 6)
- CCS (copper chaperone for superoxide dismutase)
- GCH1 (GTP cyclohydrolase 1)
- RUSC2 (RUN and SH3 domain containing 2)
- TNFRSF21 (TNF receptor superfamily member 21)
- IFNAR1 (interferon alpha and beta receptor subunit 1)
- S100A14 (S100 calcium binding protein A14)
- PCDH1 (protocadherin 1)
- PHYKPL (5-phosphohydroxy-L-lysine phospho-lyase)
- ERBB3 (erb-b2 receptor tyrosine kinase 3)
- S100A11 (S100 calcium binding protein A11)
- CDKN1A (cyclin dependent kinase inhibitor 1A)
- RNF13 (ring finger protein 13)
- PROS1 (protein S)
- MLX (MAX dimerization protein MLX)
- SSNA1 (SS nuclear autoantigen 1)
- CD82 (CD82 molecule)
- SLC19A2 (solute carrier family 19 member 2)
- BOK (BCL2 family apoptosis regulator BOK)
- AKIRIN2 (akirin 2)
- RNF185 (ring finger protein 185)
- ST3GAL4 (ST3 beta-galactoside alpha-2,3-sialyltransferase 4)
- HRH1 (histamine receptor H1)
- ST7 (suppression of tumorigenicity 7)
- ZFPM1 (zinc finger protein, FOG family member 1)
- POLR2I (RNA polymerase II subunit I)
- FTL (ferritin light chain)
- NIN (ninein)
- TMSB10 (thymosin beta 10)
- UNC80 (unc-80 subunit of NALCN channel complex)
- USP19 (ubiquitin specific peptidase 19)
- PTPRB (protein tyrosine phosphatase receptor type B)
- NUCB2 (nucleobindin 2)
- STK17A (serine/threonine kinase 17a)
- PPP1R14C (protein phosphatase 1 regulatory inhibitor subunit 14C)
- FAM221A (family with sequence similarity 221 member A)
- ASTE1 (asteroid structure-specific endonuclease 1)
- CARD19 (caspase recruitment domain family member 19)
- KDM6A (lysine demethylase 6A)
- BCORL1 (BCL6 corepressor like 1)
- COQ8A (coenzyme Q8A)
- LIPA (lipase A, lysosomal acid type)
- PFDN6 (prefoldin subunit 6)
- SERAC1 (serine active site containing 1)
- FTH1 (ferritin heavy chain 1)
- EMC10 (ER membrane protein complex subunit 10)
- FKRP (fukutin related protein)
- MLLT3 (MLLT3 super elongation complex subunit)
- LYST (lysosomal trafficking regulator)
- PPCDC (phosphopantothenoylcysteine decarboxylase)
- ZCCHC24 (zinc finger CCHC-type containing 24)
- ADIPOR1 (adiponectin receptor 1)
- TAX1BP3 (Tax1 binding protein 3)
- GTF2A1 (general transcription factor IIA subunit 1)
- S100A2 (S100 calcium binding protein A2)
- PYGM (glycogen phosphorylase, muscle associated)
- ATP5PF (ATP synthase peripheral stalk subunit F6)
- APBA3 (amyloid beta precursor protein binding family A member 3)
- IRAK2 (interleukin 1 receptor associated kinase 2)
- HPS1 (HPS1 biogenesis of lysosomal organelles complex 3 subunit 1)
- AMDHD1 (amidohydrolase domain containing 1)
- PEX19 (peroxisomal biogenesis factor 19)
- NPHP1 (nephrocystin 1)
- CCNI (cyclin I)
- TIMM8A (translocase of inner mitochondrial membrane 8A)
- CEP63 (centrosomal protein 63)
- BLOC1S1 (biogenesis of lysosomal organelles complex 1 subunit 1)
- TFAP2A (transcription factor AP-2 alpha)
- TTN (titin)
- INPP5J (inositol polyphosphate-5-phosphatase J)
- PHF1 (PHD finger protein 1)
- GALT (galactose-1-phosphate uridylyltransferase)
- IER5L (immediate early response 5 like)
- PSEN1 (presenilin 1)
- PRR36 (proline rich 36)
- DEAF1 (DEAF1 transcription factor)
- TRAM2 (translocation associated membrane protein 2)
- COX19 (cytochrome c oxidase assembly factor COX19)
- CHP1 (calcineurin like EF-hand protein 1)
- WDR20 (WD repeat domain 20)
- GID8 (GID complex subunit 8 homolog)
- DPY30 (dpy-30 histone methyltransferase complex regulatory subunit)
- CLIC3 (CLIC family member 3)
- DOLPP1 (dolichyldiphosphatase 1)
- METAP2 (methionyl aminopeptidase 2)
- NLGN2 (neuroligin 2)
- PML (PML nuclear body scaffold)
- ZNF436 (zinc finger protein 436)
- NAGS (N-acetylglutamate synthase)
- SMIM12 (small integral membrane protein 12)
- HYKK (hydroxylysine kinase)
- ABHD3 (abhydrolase domain containing 3, phospholipase)
- CD58 (CD58 molecule)
- LYPLA2 (lysophospholipase 2)
- PGK2 (phosphoglycerate kinase 2)
- HOXB9 (homeobox B9)
- CCNDBP1 (cyclin D1 binding protein 1)
- TBC1D32 (TBC1 domain family member 32)
- NIPA2 (NIPA magnesium transporter 2)
- TPCN1 (two pore segment channel 1)
- PRMT2 (protein arginine methyltransferase 2)
- PGAP1 (post-GPI attachment to proteins inositol deacylase 1)
- KLHL20 (kelch like family member 20)
- PCMTD1 (protein-L-isoaspartate (D-aspartate) O-methyltransferase domain containing 1)
- RNASEL (ribonuclease L)
- DYNLRB1 (dynein light chain roadblock-type 1)
- SNX15 (sorting nexin 15)
- SENP8 (SUMO peptidase family member, NEDD8 specific)
- ARSD (arylsulfatase D)
- KCTD21 (potassium channel tetramerization domain containing 21)
- FBXL2 (F-box and leucine rich repeat protein 2)
- MED29 (mediator complex subunit 29)
- MRFAP1 (Morf4 family associated protein 1)
- VCF1 (VCP nuclear cofactor family member 1)
- SPATA2L (spermatogenesis associated 2 like)
- TMEM106B (transmembrane protein 106B)
- PTK6 (protein tyrosine kinase 6)
- TIMP1 (TIMP metallopeptidase inhibitor 1)
- MAGEF1 (MAGE family member F1)
- GRHL1 (grainyhead like transcription factor 1)
- TMEM179B (transmembrane protein 179B)
- PDE2A (phosphodiesterase 2A)
- GSTK1 (glutathione S-transferase kappa 1)
- PFDN1 (prefoldin subunit 1)
- TMEM129 (transmembrane protein 129, E3 ubiquitin ligase)
- SESN2 (sestrin 2)
- MCRIP1 (MAPK regulated corepressor interacting protein 1)
- SLX4IP (SLX4 interacting protein)
- MAST2 (microtubule associated serine/threonine kinase 2)
- DIPK1A (divergent protein kinase domain 1A)
- DBI (diazepam binding inhibitor, acyl-CoA binding protein)
- RAB37 (RAB37, member RAS oncogene family)
- SZT2 (SZT2 subunit of KICSTOR complex)
